KCNG1
Homo sapiens, CM4AI KOLF21J CRISPRi Gene Perturbation Atlas, Harmonizome

Up-regulated genes (278):
SIT1, CCDC88C, MRC1, PCDHAC2, USP40, MORC1, EMP1, IER5L, CEP250, NRGN, PTH1R, SLC9A3, OR2H2, TMPRSS15, CLIP4, SPEF2, LOC124902436, CD300A, NOG, AQP7, DNAH8, PTGIR, GRXCR1, CYP2F1, SDR16C5,
MACROH2A2, GOLGA6L7, GJB4, GGT5, OR14A2, GPR35, RIMBP2, CPT2, DAZAP1, SNRNP70, CEACAM8, SCN3A, TMEM132E, AVP, NDRG1, DNAI1, VCX2, ABCA8, CDKL4, EPHA8, TEX38, NRIP2, CD55, RAB44, AJM1,
APOLTP, EIF4E1B, NKAPL, CHRNB2, LCT, ABHD3, EIF3F, EGFLAM, UTS2, FOXN4, PLAAT4, LMOD3, ARL5C, SIRPB1, AGXT2, RAB7B, GJB6, PF4, R3HDML, RBFOX3, DRC5, QRFP, SPRN, RERGL, CXCR2,
MYO1A, DDX4, SIRT3, VIT, TREX2, TIMM9, TDRD9, SLC22A8, SLC30A2, ERAS, SHD, COL20A1, MINK1, SRCIN1, TMTC3, CASP4, SLC6A18, VXN, TRPA1, LRCOL1, SEMA3G, AMER3, TNFAIP8, ZNF331, SLC35G5,
IL6, KCNT1, UGT2A1, CAMK2A, FOXD1, CFAP107, CTRC, CTRL, PGR, MSX2, SAA2, TM4SF1, CYP3A43, RGS9BP, MAG, KLK10, CDKN2A, KCNS1, CHRD, CDCP2, PTHLH, DENND4A, AIFM1, GRIN3B, EID3,
MS4A12, LSG1, AMN, SCARA5, LRRIQ3, TBCEL, LRRN4CL, APBB1IP, PLIN1, SLC7A4, ZSCAN5C, RUMY3, HLA-DMB, APOBEC1, CFP, OR2T8, SPNS2, DKK1, GBP4, LRRC73, NFYB, LZIC, BSG, ART3, GNAT3,
PRSS22, CFAP65, CLIP3, AKNAD1, PLA1A, MMP28, SLC2A5, NCOA4, STX11, POU3F2, TMEM190, NUDT18, TRPC3, AXIN2, TRPM8, PRKX, B3GNT8, SHISA7, PSTPIP1, ARHGAP36, LIX1, TNFRSF19, NDST4, DNAJC21, TUBA8,
PTGFR, CREBBP, KCNE4, CCDC83, CLEC4D, CCDC163, GAGE10, UPK3B, ACP4, TRIM31, C1QL2, SCNN1D, PIP, BICD1, TGIF1, PCDHA2, RBBP8NL, TGM4, RNF112, TMEM225B, PGAM2, ATAD3C, ROPN1, SERPINB3, CSF1R,
SMLR1, KLHDC1, MAB21L1, A1CF, BCKDK, TSNAX, RTL9, TMEM156, POTEE, BIRC5, S100G, FCN3, NBEAL1, GATA5, ASB12, ZCCHC24, FAM229A, VAV1, TMEM276-ZFTRAF1, AGT, PODNL1, MINDY4B, CCDC154, MOS, TMEM204,
NKX2-6, FANCD2, XPNPEP2, IZUMO1, TRIM55, DPRX, EFNA2, CSF2RA, GBA3, GPD1, LMO1, MED8, CRYBA1, UPK3A, F2, CEP295NL, GIP, KRT15, NDRG4, NPAP1, C10orf62, MREG, EPCIP, CD8A, C2orf68,
TECRL, NUPR1, IFT46, SLC26A1, TEX261, SYT5, INTS6L, RHAG, MAN2A2, STARD6, GSDMC, GPR119, CDKN1B, PAIP1, PATE2, ATP13A5, TMIGD3, MBTD1, RGS11, MAS1, SERPINE1, DPP4, CCNO, SCIN, ARHGAP15,
HTD2, TEAD2, ASMT
